Organism: Homo sapiens
Source: Harmonizome dataset CM4AI KOLF21J CRISPRi Gene Perturbation Atlas
Set type: gene perturbation
Association: gene-gene perturbation associations by differential expression of gene A following perturbation of gene B
Measurement: gene expression by RNA-seq

Increased expression (232):
PASD1, POU2AF1, PCDHGA3, KISS1, SAMD11, GPR83, CCDC42, BDKRB1, SPRR2F, ADGRG1, CBLN3, COPZ2, TMC3, RPL3L, GUCY2D, LYNX1, TBC1D28, SSTR1, COL6A6, CCN5, SQOR, BTG4, GOLGA8N, EOMES, TBX1,
MB, CXCL1, GFI1, TRIM77, KRABD1, ADAD2, FABP2, OR1R1, MUC5B, FFAR4, DAPP1, FOXI1, LY6S, TEX13B, SPATA31A6, FXYD4, FSCN2, CTAG2, THEMIS, OIT3, GRP, TSHZ1, TAS2R10, TAS2R13, ATOH1,
OXT, SPINK13, DOK7, MAGED4, KCNE2, OR1L6, CD19, ROBO4, SACK1A, LHFPL7, MYOG, SPDYC, UTS2, MUCL3, ARHGAP15, OR2D3, ELOA2, LTF, ALKAL1, KCND3, OR51M1, SPATA46, TBXT, TMDD1, CFAP65,
LSP1, MIA, SLC6A3, CLEC12A, VCX2, SBK3, MS4A6E, FPR2, DAO, OR8D4, GNG14, OR51B2, TNS1-AS1, HOXC5, OR2AT4, SCRT1, DEFB109B, MDFIC2, CCDC198, S100Z, ERICH4, NPPA, PTPN20, PCDHGB5, KCNN4,
KCNV1, RGS8, CALML6, PLA2G12B, DNAJC22, TBC1D21, ANKRD33, FGR, HAND2, ACKR2, GOLGA8Q, FSHR, QNG1, C11orf97, TAS2R50, HMGCS2, TMEM202, DQX1, VWA7, GPR12, CST7, THBD, RNF225, ANKRD20A1, GP5,
EXTL1, LRTM2, CYTH4, APOA5, ANXA8, TAS2R46, EFCAB12, OR51I2, MMP13, FAIM2, OR8K3, MAGEC3, KCNA5, LAMB3, NUTM2A, ZPLD1, NYX, GLT6D1, NNMT, SP100, LGALS16, DDX4, MOBP, CLCNKB, RHCE,
IFNGR2, MDFI, MICA, PTGES, CHL1, UNC5B, ZC3H11A, CYP46A1, ACE2, SEMA5A, DBP, RMC1, CDK14, GRM2, OVOL3, RBPMS2, RAB7B, PSEN1, UBIAD1, GPRC5B, EXD3, ITGB5, MOCS2, HOMER1, DNHD1,
IRF2, ACAT2, IFT43, SLC11A2, AP1M2, ARHGEF33, PIP4K2B, FMN2, NPHP4, PPARG, FOLR1, CD22, NLGN4X, CC2D1A, MYBPHL, NATD1, DYNLT5, RNF40, TNNT2, SATB1, ZNF232, CNOT4, CDCA5, TMPPE, CEP68,
NYNRIN, THADA, COMMD1, EIF5A, BSCL2, RBM17, CDCA2, GABARAPL2, BAD, SPRTN, CARS1, CDH23, FOXO4, TTLL9, AZU1, PDGFRA, SLC26A5, ATP2A2, SPATA24, BOK, PRR7, EPS15, SYT13, CCT3, SGK2,
PLEKHA8, TBCK, LAYN, PEX7, DDI2, PCSK4, SCAMP4

Decreased expression (127):
ACP7, TMEM225B, DUSP26, COLEC10, SPDEF, NPAP1, SLC24A4, CD6, CPZ, CPSF4L, ENPP3, KCNK9, FNDC9, HMGCLL1, OR2A1, NAT16, CD8B, MAJIN, FXYD2, SCNN1D, PDZD9, SYT5, PLIN1, EBI3, KRT86,
LRP1, MEDAG, ZNF677, ACP6, SCCPDH, LAPTM4B, HS3ST4, IL6ST, PHC2, TSPAN7, WDR31, ART4, CCDC121, ANK2, IGSF11, TMEM50A, R3HDM4, DENND2A, PCDHB3, ELAC2, ERO1B, RPS17, MGAT1, IGSF8, MCAM,
ERCC6L2, CRTC3, CDC34, HARBI1, CBFB, FOXI3, RAD9B, UNC5CL, MAPK10, CD248, VPREB3, GDPD5, SULT1C2, ZNF534, AK3, HECTD1, RAB24, SEC14L4, EPHX4, GALNT9, GRIK4, SP140, ALOX15, PRSS50, P2RY11,
PRH1-TAS2R14, ZNF485, ITGB1BP2, GNRHR, ZNF717, TRMT1, SRPX, MAP3K11, FOXP1, HK2, PTRH1, CYP1B1, CDK2AP1, HSD17B4, GLOD4, ANTXR2, CHN1, SVBP, ATP6V0B, MORC3, GLIPR2, MAL2, METTL16, LRATD2, FAHD2A,
MKKS, RAB26, GAL, SLC4A10, SORCS3, TP53BP1, PCDH7, TACC1, PTPRE, SALL2, P4HTM, PEX11B, CENPU, RPAP2, MGME1, HDGFL2, PERP, CYP19A1, MYORG, OAF, C4orf50, RBMS1, FAM43A, ADAMTSL1, GSR,
GPATCH11, CANT1

Gene set: PVR
poliovirus receptor. The protein encoded by this gene is a transmembrane glycoprotein belonging to the immunoglobulin superfamily. The external domain mediates cell attachment to the extracellular matrix molecule vitronectin, while its intracellular domain interacts with the dynein light chain Tctex-1/DYNLT1. The gene is specific to the primate lineage, and serves as a cellular receptor for poliovirus in the first step of poliovirus replication. Multiple transcript variants encoding different isoforms have been found for this gene. [provided by RefSeq, Oct 2008] (NCBI Entrez Gene Database, 5817)
